Organism: Homo sapiens
Source: DSigDB
Evidence: expression signature from Connectivity Map microarrays

Up in PC3 cells (3):
- SEC24D (SEC24 homolog D, COPII component)
- DDIT4 (DNA damage inducible transcript 4)
- HERPUD1 (homocysteine inducible ER protein with ubiquitin like domain 1)

Compound: lidoflazine
